OXGR1 knockdown 96h HEPG2
Homo sapiens, Enrichr library L1000 Kinase and GPCR Perturbations

Set type: genes differentially expressed after knockdown, knockout, mutation or overexpression of the named gene
Resource: https://clue.io/

Up-regulated or higher (300):
SYCE1L, TUBA8, SLC6A11, CNGB1, TPSG1, CDX4, SSX5, PROP1, REEP2, HDLBP, FN3K, DAP, GLS2, UBL3, OVOL2, INO80B, CXCL2, SEZ6L, ATP2B3, AVPR2, MYCNOS, CARTPT, RGS20, SARDH, MST1L,
EMILIN2, MAGEB4, ICE1, RPL37, TMEM39A, SHH, PFKFB1, CCNP, RBMY2FP, PRIM2, RAD1, ACSL6, IFNB1, KCNK15, GABRR1, CHD2, MYO7B, LTF, GFER, CMKLR2, GRIN1, STXBP2, SPIN2A, NUP214, CTNNBIP1,
SERPINA10, ULBP1, FTO, POM121L9P, MAGEB3, IQSEC2, MYLK3, ADISSP, IQCK, ZSCAN5A, AMBN, NUDT7, CAAP1, PRDM14, PAX3, SIL1, PHEX, SPN, IFT122, PTPN1, RPL27A, KCNQ4, GRM1, CADPS, SYPL1,
PON1, IL1RAPL2, RFPL3, CCDC40, MAU2, TFR2, CEACAM4, SUPT4H1, HESX1, PCDHGB5, SLC4A5, URB1, A4GNT, TEX41, TEK, KIAA0509, DLGAP2, LIAS, PLAAT2, CYP2D6, AMOT, ZNF493, CCDC30, ZC2HC1C, BTN2A3P,
ZNF442, ADAMTS8, CRAT, TUB, CDH9, PRKCE, SYT13, VPS53, BTBD8, H4C6, SYT12, CACNA1G, RIC3, GLP1R, EYA3, ALX4, PREX2, CPN2, ADAP2, SCARB1, RHO, H4C7, MC2R, CYP11B2, LINC00588,
GPR12, APOBR, RREB1, GCNT4, TAS2R4, DRICH1, CCDC15, DOP1B, LDAH, CHST5, LRRC3, UCP1, GUCY2D, EIF5B, EIF3G, VENTXP1, PCDHGA3, LRIT1, RRH, GOT1, LZTS1, DNAAF1, EBAG9, FAM182B, CYP2A7P1,
TRMT2B, LOC100093698, GABRG2, MMP28, MYBPH, OR1E1, TMEM177, KLK5, EPHA3, RAD52, ZNF235, LAMC3, SIRT5, ADRA1A, EDA, PTK2B, ADAMTS7, S1PR1, GABRA6, IL18BP, PCDHB17P, TP53AIP1, SYCP1, AMELY, KCNE2,
ARHGEF15, MTM1, ALDH7A1, SSTR4, CRHR1, GJA5, FKBPL, MMACHC, NCAPH2, ZNF460, DHX16, HYAL4, ALX3, GALR2, OSBP, FUT7, DLK2, P2RY4, CA5A, CHGB, ZNF205-AS1, NPRL3, KCNJ5, CPLANE2, C19orf73,
ULK4, ZNF571, ADAM3A, C1orf115, FH, TNNI1, NCR2, LALBA, GRM2, RAB30, TIAM2, EPB41L4A-DT, RNF122, MORC1, COX7C, ACTL7B, GRIN2A, TRMT9B, KRT85, UGT2B28, TNNI3K, APOC4, C3orf36, CFAP69, MYL10,
RFX2, EHMT2, ANP32CP, IFT54, SUV39H2, BMP15, ZNF606, OR6A2, PPP2R3B, ACSM5, MCAT, LMTK2, HES2, TREH, MIR9-1HG, TTC21B, RPL38, CYP27A1, CYP4A11, PIGB, SOX18, CYP3A4, STXBP5L, PKP2, KIF17,
ABCA4, ZNF551, RAVER2, FGF3, HAAO, GEMIN8, WDR70, SPINT3, ACRV1, GFOD2, IFT38, BTF3, TFAP2A, LOC441601, TBCC, B4GALNT1, PRAMEF11, EMCN, BAZ1B, FDXR, GAL3ST4, TIMM8A, LOC100131510, GPLD1, RFPL1S,
SLC1A3, ZNF814, GRM5, CNOT4, TECTA, SNX13, APOBEC2, BRS3, TLE1, AKAP3, OR1A2, MYH13, TASL, TP53, HRH2, PCDHGA1, SPP2, ATP1B2, RAG2, CHRND, IL3, RPS24, OR7C1, DMD, NOTCH3

Down-regulated or lower (300):
NRF1, RPL7, BFAR, GZMM, WDR12, TRAF3, TMEM50A, TPRA1, ANKRD40, BORCS6, RSL1D1, UPF2, OXCT2, IGHV5-78, LGALS3BP, ATMIN, SECISBP2L, RPS6, CCSER2, HELZ, PAX5, FAM171A1, ZNF41, STAG1, OGA,
OGFOD2, UBR4, WDR44, JMJD6, TMSB10, HRAS, FBXO41, NUP85, SUN1, SSTR1, PSMD9, RPSA, RPS6KC1, GRWD1, SNTB2, CDK5, TTF1, RPL23AP53, CCNL2, USP6NL, RPL13A, NLK, SMG5, BUB1, TRMT11,
RUVBL1, AEN, NPPC, POLR2A, R3HCC1, PRPSAP2, RPS12, NSD3, IGHG1, FAT1, DRAP1, KAT6A, SUPT20H, PRDM4, PPP4R2, FADS3, CXCR6, F2RL2, CRH, CLTB, ANXA2P3, RPIA, CTSL, RPLP0, IGF1R,
DNAJC8, HERC4, FKBP9, HAND2, RPL7A, P4HA1, SETD3, SBSPON, AKR1C1, POLR2D, LRP5L, PTPRM, OTUD7B, EXTL3, NEK4, GDF15, IKBKB, STK11, PBRM1, SH2B1, UBE2Z, BICD2, RAD54B, SLC18A1, MAPKAPK5,
SQSTM1, SENP2, ENTPD2, RPL41, CDK4, HRH1, HOXB3, PCBP3, SENP5, GRIK5, DPY19L1, PGM5, VCL, ABCF2, C13ORF41, LOC57399, ABCD4, MST1R, CAMKK2, PRMT2, MCM6, JADE2, FASLG, PSME3, GNB1L,
MLLT10, ZNF536, BORCS8, TUBBP5, GCFC2, DDR1, POFUT2, MAPK13, SLC9A3, FOCAD, ADAM19, SPDL1, TRMO, SH3TC2, ZNF510, CCNL1, BCAP29, ZMIZ2, LOC100507619, UBASH3A, MALT1, RPL32, SLC22A2, SEC61G, PHLDA2,
ST3GAL2, NUP107, VCP, RPL23A, KCNK7, KRT23, FCMR, XYLB, RCBTB1, HOXD9, UBE3C, CCRL2, ANKLE2, RPS29, NKIRAS2, ZMYND11, PPIA, ITGAE, PLD1, RPS18, MEAK7, MED16, PCBP4, NME1, CIAPIN1,
CREBZF, DZANK1, LOC730101, BRF1, CASP7, PLSCR3, ALLC, SMARCC1, RPS19, ZNF276, EIF3B, AKR1C2, KIAA1549L, PSMD1, PHC2, STMN1, PGRMC1, DNAJB12, MVP, EEF1A1, ZC3H15, WDR4, SAP30L, DHX30, CTSG,
ABCA3, CRYZ, UBOX5, PIGC, HTR6, CMC2, BECN1, TMSB15B, PCGF2, SATB2, GMEB1, GLS, RPN1, THSD7A, AGO2, MPZ, LFNG, BMI1, TADA2A, HECTD4, DDB2, RIMS3, STX2, EED, GRB2,
NAA80, TUSC2, TOP3A, SNTG2, OSBPL10, OSBPL8, ASAP3, UBAP2, PHF2, RPS13, MUTYH, KLF12, ANXA13, FOXL1, TBL2, APOL2, NIN, ARHGEF2, ILK, SPTA1, ARIH2, SCYL2, AAGAB, TBC1D10B, DGKA,
GLT8D2, SACM1L, KLHL25, NUCLEOLIN, RPS10, SLIT2, GALNT10, ADCY3, CST8, DDX4, FYN, LINC00312, EMILIN1, RLF, PIDD1, UBE3B, CDK10, SH2D1A, IL1RAP, PACS2, EIF2AK1, SNX16, TEX10, TMPO, S100A13,
UBN1, PPP3CC, CALM1, RRM1, RPL30, MMS19, MINAR1, TSC1, FAT4, WDR6, EEF1AKMT2, ZNF639, TUBA1A, ZNF35, MFAP2, SSH1, SPAG9, LARP4B, YTHDC2, FOXO3, NOL8, PKN1, ADARB2, DLX6, KIF5B
